Set: Canagliflozin (hemihydrate)_HOP62
Species: Homo sapiens
Database: Harmonizome dataset Tahoe Therapeutics Tahoe 100M Perturbation Atlas
Description: Canagliflozin (hemihydrate) perturbation in HOP62 cell line (Tahoe Therapeutics)
Set type: drug perturbation
Association: gene-drug perturbation associations by differential expression of gene following drug perturbation
Measurement: gene expression by RNA-seq

Increased expression (100):
HSP90AB1, PLOD2, ELL2, FAM13A, ERRFI1, STC1, DDIT4, HSP90AA1, PTMA, HSP90B1, HILPDA, RNF24, SLC2A3, FTH1, HMGB2, NPM1, ZNF292, BHLHE40, TOP2A, RNMT, KLF6, CDCP1, HSPD1, RPL12, NUP58,
SYAP1, SPAG9, BNIP3L, ABL2, DUSP6, CHD1, NAP1L1, KMT2E, NAMPT, YWHAZ, WDR45B, ANGPTL4, RLF, SEPTIN7, USP3, MORF4L2, MIMS1, RNF145, HELZ, YBX3, OGA, GOLGA4, LDHA, BTAF1, ATP13A3,
BZW1, UGCG, GPRC5A, EGLN1, RPS2, RPS7, HSPA8, ARRDC3, HIVEP2, ERO1A, DOT1L, NR2F2, SFXN1, CLEC1B, MXI1, RPL7, PRRC2C, SRP54, MATR3, FAM162A, P4HA1, DEPP1, SQSTM1, SET, CD55,
UBA6, TAC4, YTHDC1, TNFRSF10D, PDIA3, CHSY1, HOOK2, SEC24A, CTNNB1, NOP58, PLAUR, CRIM1, RACK1, IRS2, UBE2B, ANP32B, DTNA, NFE2L1, RPL18, ENTPD7, KIF5B, CSDE1, FNDC3B, GBE1, ENO1

Decreased expression (100):
- FN1 (fibronectin 1)
- CDH13 (cadherin 13)
- HMGA2 (high mobility group AT-hook 2)
- KCNMA1 (potassium calcium-activated channel subfamily M alpha 1)
- COL5A1 (collagen type V alpha 1 chain)
- SERPINE1 (serpin family E member 1)
- EXT1 (exostosin glycosyltransferase 1)
- ACTG1 (actin gamma 1)
- RAI14 (retinoic acid induced 14)
- ASPH (aspartate beta-hydroxylase)
- CXCL8 (C-X-C motif chemokine ligand 8)
- GAPDH (glyceraldehyde-3-phosphate dehydrogenase)
- NALF1 (NALCN channel auxiliary factor 1)
- GLIS3 (GLIS family zinc finger 3)
- DST (dystonin)
- COL6A1 (collagen type VI alpha 1 chain)
- NAV1 (neuron navigator 1)
- SIPA1L3 (signal induced proliferation associated 1 like 3)
- COL1A1 (collagen type I alpha 1 chain)
- CLMP (CXADR like cell adhesion molecule)
- COL6A3 (collagen type VI alpha 3 chain)
- CCND1 (cyclin D1)
- TENM2 (teneurin transmembrane protein 2)
- AHNAK (AHNAK nucleoprotein)
- FMN1 (formin 1)
- IGF2 (insulin like growth factor 2)
- VCL (vinculin)
- MYO10 (myosin X)
- ZBTB20 (zinc finger and BTB domain containing 20)
- UBE2E2 (ubiquitin conjugating enzyme E2 E2)
- MAML3 (mastermind like transcriptional coactivator 3)
- ERC1 (ELKS/RAB6-interacting/CAST family member 1)
- RPL35A (ribosomal protein L35a)
- TMSB10 (thymosin beta 10)
- AGAP1 (ArfGAP with GTPase domain, ankyrin repeat and PH domain 1)
- P4HB (prolyl 4-hydroxylase subunit beta)
- CD44 (CD44 molecule (IN blood group))
- RRBP1 (ribosome binding protein 1)
- TANC2 (tetratricopeptide repeat, ankyrin repeat and coiled-coil containing 2)
- ENO2 (enolase 2)
- COL7A1 (collagen type VII alpha 1 chain)
- ADARB1 (adenosine deaminase RNA specific B1)
- SAMD4A (sterile alpha motif domain containing 4A)
- EGFR (epidermal growth factor receptor)
- RBMS3 (RNA binding motif single stranded interacting protein 3)
- APBB2 (amyloid beta precursor protein binding family B member 2)
- LPP (LIM domain containing preferred translocation partner in lipoma)
- SUPT3H (SPT3 homolog, SAGA and STAGA complex component)
- INTS6 (integrator complex subunit 6)
- BCAT1 (branched chain amino acid transaminase 1)
- IGFBP3 (insulin like growth factor binding protein 3)
- TNNC1 (troponin C1, slow skeletal and cardiac type)
- ATXN1 (ataxin 1)
- DIAPH2 (diaphanous related formin 2)
- CUX1 (cut like homeobox 1)
- IL1RAPL1 (interleukin 1 receptor accessory protein like 1)
- ADAMTS6 (ADAM metallopeptidase with thrombospondin type 1 motif 6)
- KCNQ5 (potassium voltage-gated channel subfamily Q member 5)
- MAP4 (microtubule associated protein 4)
- SMURF2 (SMAD specific E3 ubiquitin protein ligase 2)
- PTPRG (protein tyrosine phosphatase receptor type G)
- IL1B (interleukin 1 beta)
- EGR1 (early growth response 1)
- CHD9 (chromodomain helicase DNA binding protein 9)
- TUBB6 (tubulin beta 6 class V)
- RAD51B (RAD51 paralog B)
- ZFAND3 (zinc finger AN1-type containing 3)
- BICD1 (BICD cargo adaptor 1)
- BRIP1 (BRCA1 interacting DNA helicase 1)
- FRMD4A (FERM domain containing 4A)
- PTK2 (protein tyrosine kinase 2)
- PLEKHA5 (pleckstrin homology domain containing A5)
- ZMYND8 (zinc finger MYND-type containing 8)
- GNB1 (G protein subunit beta 1)
- LAMB3 (laminin subunit beta 3)
- GLG1 (golgi glycoprotein 1)
- ITPR2 (inositol 1,4,5-trisphosphate receptor type 2)
- CCDC91 (coiled-coil domain containing 91)
- INHBA (inhibin subunit beta A)
- HERC4 (HECT and RLD domain containing E3 ubiquitin protein ligase 4)
- NAV3 (neuron navigator 3)
- ANTXR2 (ANTXR cell adhesion molecule 2)
- AFF3 (ALF transcription elongation factor 3)
- MACF1 (microtubule actin crosslinking factor 1)
- EHBP1 (EH domain binding protein 1)
- LAMC1 (laminin subunit gamma 1)
- PTPRK (protein tyrosine phosphatase receptor type K)
- ATG7 (autophagy related 7)
- S100A10 (S100 calcium binding protein A10)
- NDRG1 (N-myc downstream regulated 1)
- BPTF (bromodomain PHD finger transcription factor)
- USP34 (ubiquitin specific peptidase 34)
- NLK (nemo like kinase)
- KLF12 (KLF transcription factor 12)
- ASH1L (ASH1 like histone lysine methyltransferase)
- PCNX4 (pecanex 4)
- TPM1 (tropomyosin 1)
- RIN2 (Ras and Rab interactor 2)
- TPM4 (tropomyosin 4)
- TAS2R14 (taste 2 receptor member 14)
